Organism: Homo sapiens
Source: Harmonizome dataset Carcinogenome Chemical Perturbation Carcinogenicity Signatures
Set type: small molecule perturbation
Association: gene-small molecule perturbation associations by differential expression of gene following small molecule perturbation
Measurement: gene expression by L1000 assay

Increased expression (316):
CNPY3, CCDC92, WIF1, ABHD6, SNAP25, FKBP14, MAMLD1, DHRS2, NR3C1, WFS1, RELB, JAK1, BZW2, ODF2, HKDC1, PNKP, E2F2, CASP8, SYNGAP1, ZNF556, INPP4B, TRPV4, ADAM10, AAMDC, CADM1,
TBX2, ACLY, ELF4, CDK19, SORBS1, HAVCR1, NPY, STK10, CYP2W1, TNFRSF1B, RBBP9, GATA4, ANO10, TOMM34, PRR5L, ZWILCH, CASP2, NR1D2, OCRL, MATN4, STAP2, GOLGA3, PREB, SAMD14, ATP2B1,
FER, IDE, DCBLD2, APPL2, TAF7, GABRA1, KDM5A, ARPC5, HOOK1, SLC6A11, PTPRG, CDH18, SELPLG, CNRIP1, F2RL1, HOXD10, CEBPA, SRC, INSL3, ATP5IF1, SSX5, ST6GALNAC2, ITGAX, TWSG1, KCNQ4,
GINS4, ASRGL1, NEDD4, CADM4, SNCB, POLL, ATP5MF, RPH3A, FFAR2, SDK2, KCNH4, NKX2-2, PGC, HIVEP2, RAB6A, CCNT1, PDE11A, ELP3, TRPM4, ABHD14A, THAP12, ATF7, EPHA4, MBNL3, TEAD1,
COL13A1, ARHGAP26, NUDT18, WDR4, KCNK2, ADGRG2, PAPPA, CYTH3, PXDNL, NARS2, FGF17, NTM, TRAIP, MYF6, ADRB3, TBXAS1, TPM3, SETD3, RFX7, DUSP13A, GMEB1, PJA2, LIN7A, NKX2-8, MYH6,
COPB1, ADRA1D, FLRT3, ALPG, FAM216A, RPL3L, CGB8, CCNG1, RNF144A, ELSPBP1, GPX7, MYG1, KCNAB3, SIPA1L1, TESC, UBA6, SYN1, TNFRSF10D, TAF1, CCIN, LHX5, HOXB9, SV2B, DCAF4, PAXIP1,
LY86, USP5, APOBEC3F, CREB5, EMX2, PRSS2, NUDT1, KCNC3, SLC17A7, NEUROD2, ERC1, ZC3H14, WDR91, NUS1, TLCD3A, PRR7, TNFRSF10B, SHQ1, HDGFL3, COX7A2, GABRA6, SURF2, BBS7, HCN2, RHEX,
MYH13, IFIT5, SATB1, EXOC5, DRD4, CACNA1A, PRDM8, CSNK1G1, NBR1, NMUR1, FBXO34, POU4F2, SLC39A6, CACNG2, IL18R1, TSPAN13, UTF1, SOX17, ARSJ, TGFBR2, ZNF22, PRM2, MEA1, ALDH1A1, ATAD5,
MTM1, EML4, ATP1A4, RNF4, HOXA4, PPFIA4, LTA4H, XYLT2, ULBP2, TRIM25, IFNB1, CEMP1, PARD3, NDUFA3, KDM5D, CAMLG, LRRC36, CBR1, COA3, PRSS58, CLCN5, ADAM8, CHRNE, HOXD11, UBL5,
IFNA6, POLR1F, PAAF1, EVL, PRKCZ, POPDC3, FBXO40, KLK11, KLHL9, SNAPC1, SACS, OPCML, NEFH, ADGRE1, ASB9, DLX6, MAPK8IP1, PKP1, CCL20, DYRK4, SERPINH1, UBTD1, PIP5K1B, CERT1, POU3F4,
SLC41A3, CORO2B, ATXN7L1, MTUS2, NPY5R, GALNT11, NFIL3, SGCG, KANSL3, KCNJ9, RPS6KC1, DHX34, USP19, MCUR1, OR51E2, RPL10L, ZFYVE21, LOC128966610, DKK2, PREPL, TMEM260, TMPRSS15, CPAP, PALS1, TIAM1,
ANKRD2, GPR162, FZD8, FUT5, NADSYN1, AFDN, PPP2R5D, RALB, TEX264, TNFRSF10C, NT5M, TRPM8, P3H3, NPIPB6, DNAJC10, ERCC2, DOK1, MAGED2, TIGAR, HOXA10, ADGRB1, NEUROD1, CLCN1, INPP4A, KCNJ6,
IFITM1, KRT34, TBCD, TNP1, LTC4S, DPM2, SCN2B, DPF3, GLIPR1, LYPD1, AFF4, PIAS3, TMEM120B, YIPF5, EN2, DCAKD

Decreased expression (146):
- MSMO1 (methylsterol monooxygenase 1)
- COTL1 (coactosin like F-actin binding protein 1)
- TUBA4A (tubulin alpha 4a)
- TUBB6 (tubulin beta 6 class V)
- LAP3 (leucine aminopeptidase 3)
- PUF60 (poly(U) binding splicing factor 60)
- ADI1 (acireductone dioxygenase 1)
- CD44 (CD44 molecule (IN blood group))
- SLC7A5 (solute carrier family 7 member 5)
- GOLT1B (golgi transport 1B)
- DERA (deoxyribose-phosphate aldolase)
- ACOT9 (acyl-CoA thioesterase 9)
- ITGAE (integrin subunit alpha E)
- GPAA1 (glycosylphosphatidylinositol anchor attachment 1)
- HMGCS1 (3-hydroxy-3-methylglutaryl-CoA synthase 1)
- CHIC2 (cysteine rich hydrophobic domain 2)
- TARBP1 (tRNA guanosine 2 -O-methyltransferase TARBP1)
- TSPAN4 (tetraspanin 4)
- MAPK13 (mitogen-activated protein kinase 13)
- HMG20B (high mobility group 20B)
- ZDHHC6 (zDHHC palmitoyltransferase 6)
- SCRIB (scribble planar cell polarity protein)
- SGK1 (serum/glucocorticoid regulated kinase 1)
- DNAJA3 (DnaJ heat shock protein family (Hsp40) member A3)
- MT1X (metallothionein 1X)
- NR2F6 (nuclear receptor subfamily 2 group F member 6)
- MT2A (metallothionein 2A)
- PCNA (proliferating cell nuclear antigen)
- CCNB1 (cyclin B1)
- CXCL9 (C-X-C motif chemokine ligand 9)
- ENOPH1 (enolase-phosphatase 1)
- APBB3 (amyloid beta precursor protein binding family B member 3)
- ZNF7 (zinc finger protein 7)
- HSPA8 (heat shock protein family A (Hsp70) member 8)
- CCL13 (C-C motif chemokine ligand 13)
- MAIP1 (matrix AAA peptidase interacting protein 1)
- TFRC (transferrin receptor)
- ANKRD10 (ankyrin repeat domain 10)
- ZNF107 (zinc finger protein 107)
- SHARPIN (SHANK associated RH domain interactor)
- CDKN1B (cyclin dependent kinase inhibitor 1B)
- PCCB (propionyl-CoA carboxylase subunit beta)
- NCALD (neurocalcin delta)
- CXCL13 (C-X-C motif chemokine ligand 13)
- RCE1 (Ras converting CAAX endopeptidase 1)
- ITFG1 (integrin alpha FG-GAP repeat containing 1)
- RGS1 (regulator of G protein signaling 1)
- SGCE (sarcoglycan epsilon)
- SLC39A14 (solute carrier family 39 member 14)
- PSMD7 (proteasome 26S subunit, non-ATPase 7)
- MRC1 (mannose receptor C-type 1)
- C1QA (complement C1q A chain)
- C1R (complement C1r)
- WHR1 (winged helix repair factor 1)
- H2AX (H2A.X variant histone)
- ESRP2 (epithelial splicing regulatory protein 2)
- GALP (galanin like peptide)
- NGRN (neugrin, neurite outgrowth associated)
- TMEM45A (transmembrane protein 45A)
- DGAT1 (diacylglycerol O-acyltransferase 1)
- LNX1 (ligand of numb-protein X 1)
- CCNL1 (cyclin L1)
- POU2AF1 (POU class 2 homeobox associating factor 1)
- JUP (junction plakoglobin)
- VPS52 (VPS52 subunit of GARP complex)
- GPC4 (glypican 4)
- CD9 (CD9 molecule)
- PPL (periplakin)
- SDC3 (syndecan 3)
- PRKAR2B (protein kinase cAMP-dependent type II regulatory subunit beta)
- ZRSR2 (zinc finger CCCH-type, RNA binding motif and serine/arginine rich 2)
- LOC122539214 (Zinc finger protein LOC122539214)
- BIK (BCL2 interacting killer)
- PPT2 (palmitoyl-protein thioesterase 2)
- SLC12A2 (solute carrier family 12 member 2)
- HLA-G (major histocompatibility complex, class I, G)
- CD163 (CD163 molecule)
- HNRNPM (heterogeneous nuclear ribonucleoprotein M)
- OAT (ornithine aminotransferase)
- PIR (pirin)
- CIAPIN1 (cytokine induced apoptosis inhibitor 1)
- ERI2 (ERI1 exoribonuclease family member 2)
- SETD6 (SET domain containing 6, protein lysine methyltransferase)
- MPO (myeloperoxidase)
- DNAJA2 (DnaJ heat shock protein family (Hsp40) member A2)
- CPSF1 (cleavage and polyadenylation specific factor 1)
- CHI3L2 (chitinase 3 like 2)
- SERPING1 (serpin family G member 1)
- OPLAH (5-oxoprolinase, ATP-hydrolysing)
- TMEM176B (transmembrane protein 176B)
- CYB5R5 (cytochrome b5 reductase 5 (putative))
- FAM114A1 (family with sequence similarity 114 member A1)
- ZNF219 (zinc finger protein 219)
- OVOL2 (ovo like zinc finger 2)
- FOXO1 (forkhead box O1)
- HGH1 (HGH1 cochaperone)
- PLAAT3 (phospholipase A and acyltransferase 3)
- MAOB (monoamine oxidase B)
- PDCD10 (programmed cell death 10)
- LYPD3 (LY6/PLAUR domain containing 3)
- TMEM94 (transmembrane protein 94)
- ZNF706 (zinc finger protein 706)
- HBG1 (hemoglobin subunit gamma 1)
- LCK (LCK proto-oncogene, Src family tyrosine kinase)
- PFN1 (profilin 1)
- CEACAM5 (CEA cell adhesion molecule 5)
- LHPP (phospholysine phosphohistidine inorganic pyrophosphate phosphatase)
- GLI3 (GLI family zinc finger 3)
- RNF13 (ring finger protein 13)
- PGAP2 (post-GPI attachment to proteins 2)
- SCPEP1 (serine carboxypeptidase 1)
- PIGB (phosphatidylinositol glycan anchor biosynthesis class B)
- SRD5A1 (steroid 5 alpha-reductase 1)
- CES2 (carboxylesterase 2)
- CRIP2 (cysteine rich protein 2)
- INSIG2 (insulin induced gene 2)
- ETFA (electron transfer flavoprotein subunit alpha)
- C1QB (complement C1q B chain)
- NVL (nuclear VCP like)
- VSIG4 (V-set and immunoglobulin domain containing 4)
- ECHDC3 (enoyl-CoA hydratase domain containing 3)
- SRFBP1 (serum response factor binding protein 1)
- PNPLA2 (patatin like domain 2, triacylglycerol lipase)
- EXOSC4 (exosome component 4)
- RCL1 (RNA terminal phosphate cyclase like 1)
- HSPA2 (heat shock protein family A (Hsp70) member 2)
- ZNF544 (zinc finger protein 544)
- G3BP1 (G3BP stress granule assembly factor 1)
- B3GNT3 (UDP-GlcNAc:betaGal beta-1,3-N-acetylglucosaminyltransferase 3)
- SIPA1L3 (signal induced proliferation associated 1 like 3)
- ZNF34 (zinc finger protein 34)
- SYBU (syntabulin)
- ELL3 (elongation factor for RNA polymerase II 3)
- FBXL6 (F-box and leucine rich repeat protein 6)
- ATP11B (ATPase phospholipid transporting 11B (putative))
- MRPL49 (mitochondrial ribosomal protein L49)
- RAB38 (RAB38, member RAS oncogene family)
- TCF7L1 (transcription factor 7 like 1)
- SYNPO (synaptopodin)
- ZNF302 (zinc finger protein 302)
- UBA2 (ubiquitin like modifier activating enzyme 2)
- CXCL10 (C-X-C motif chemokine ligand 10)
- SLC15A3 (solute carrier family 15 member 3)
- HLA-F (major histocompatibility complex, class I, F)
- STON1 (stonin 1)
- LRCH3 (leucine rich repeats and calponin homology domain containing 3)

Set: CRCGN016_MCF10A.TP53.M_24H:M14
benzo(b)fluoranthene 32.93 um perturbation at 24 h in MCF10A.TP53.M (Carcinogenome)
